Organism: Homo sapiens
Source: Enrichr library LINCS L1000 Chem Pert
Set type: genes differentially expressed after treatment with a drug or compound
Resource: https://clue.io/

Up-regulated or higher (28):
C5 KCNK1 C2CD2L KIR3DL1 KNL1 GABRA6 PTPRC AOX1 BRWD1 ATXN2L P4HA2 ODR4 EPHX2 IDUA SMYD3 GHR TLL2 ASPH CCDC91 RAD50 PDIA5 HUS1 RALBP1 ADCK2 DHRS12
CCND2 ATP6V1E1 SLC27A3

Down-regulated or lower (60):
- AAGAB (alpha and gamma adaptin binding protein)
- ABHD4 (abhydrolase domain containing 4, N-acyl phospholipase B)
- ACOT7 (acyl-CoA thioesterase 7)
- ACSBG1 (acyl-CoA synthetase bubblegum family member 1)
- ACSF2 (acyl-CoA synthetase family member 2)
- ADRB2 (adrenoceptor beta 2)
- AKTIP (AKT interacting protein)
- ANXA11 (annexin A11)
- APC2 (APC regulator of Wnt signaling pathway 2)
- APEH (acylaminoacyl-peptide hydrolase)
- ARL2BP (ARF like GTPase 2 binding protein)
- ASB4 (ankyrin repeat and SOCS box containing 4)
- ATP2A3 (ATPase sarcoplasmic/endoplasmic reticulum Ca2+ transporting 3)
- ATP6V0E1 (ATPase H+ transporting V0 subunit e1)
- BMAL1 (basic helix-loop-helix ARNT like 1)
- CACNB2 (calcium voltage-gated channel auxiliary subunit beta 2)
- CAPZB (capping actin protein of muscle Z-line subunit beta)
- CASP1 (caspase 1)
- CASP2 (caspase 2)
- CCDC25 (coiled-coil domain containing 25)
- CCDC33 (coiled-coil domain containing 33)
- CCDC40 (coiled-coil domain 40 molecular ruler complex subunit)
- CD84 (CD84 molecule)
- CEP85 (centrosomal protein 85)
- CGGBP1 (CGG triplet repeat binding protein 1)
- CISD1 (CDGSH iron sulfur domain 1)
- CLN5 (CLN5 lysosomal BMP synthase)
- COG7 (component of oligomeric golgi complex 7)
- DCP1A (decapping mRNA 1A)
- DNAJB5 (DnaJ heat shock protein family (Hsp40) member B5)
- DSP (desmoplakin)
- ELK4 (ETS transcription factor ELK4)
- ERAP1 (endoplasmic reticulum aminopeptidase 1)
- GATA2 (GATA binding protein 2)
- GPR161 (G protein-coupled receptor 161)
- GRM4 (glutamate metabotropic receptor 4)
- HESX1 (HESX homeobox 1)
- HRH3 (histamine receptor H3)
- IFNA2 (interferon alpha 2)
- IRF5 (interferon regulatory factor 5)
- JPT2 (Jupiter microtubule associated homolog 2)
- KCNK5 (potassium two pore domain channel subfamily K member 5)
- LSM14A (LSM14A mRNA processing body assembly factor)
- MTCL1 (microtubule crosslinking factor 1)
- NAV2 (neuron navigator 2)
- NMT1 (N-myristoyltransferase 1)
- NRAS (NRAS proto-oncogene, GTPase)
- OSGIN1 (oxidative stress induced growth inhibitor 1)
- P2RY2 (purinergic receptor P2Y2)
- PPP1R7 (protein phosphatase 1 regulatory subunit 7)
- RFX5 (regulatory factor X5)
- ST7 (suppression of tumorigenicity 7)
- TRAPPC6A (trafficking protein particle complex subunit 6A)
- YRDC (yrdC N6-threonylcarbamoyltransferase domain containing)
- ZNF783 (zinc finger protein 783)
- ZNF787 (zinc finger protein 787)
- ZNF79 (zinc finger protein 79)
- ZNHIT2 (zinc finger HIT-type containing 2)
- ZNHIT3 (zinc finger HIT-type containing 3)
- ZNHIT6 (zinc finger HIT-type containing 6)

Gene list: CPC008 MCF7 6H-ncgc00165188-01-10.0
